Organism: Rattus norvegicus
Source: Enrichr library DrugMatrix
Set type: genes differentially expressed in rat or human cells and tissues after a compound
Resource: https://ntp.niehs.nih.gov/drugmatrix/

Up-regulated or higher (253):
Abcb11, Abi1, Abra, Acaa2, Acat1, Acsl1, Adamts1, Adh1c, Adora3, Ahcy, Ak3, Akr1c14, Alb, Amfr, Apcs, Apoa1, Apoa2, Apoa5, Apoc1, Apoe, Apoo, Aqp7, Araf, Arhgap21, Asgr2,
Asic3, Atf3, Atp5f1a, Atp5mc1, Atp5mc2, Atp5pb, Atp5po, Azgp1, Baat, Btg2, C3, C4bpa, Capn15, Card19, Cavin1, Cavin3, Ccl2, Ccn2, Cd36, Cdc50a, Cdkn1a, Cdo1, Chd7, Chst10, Cidea,
Cops4, Coq7, Cox8b, Cp, Cpb2, Cryab, Csrp3, Ctla2a, Ctsh, Cyb5a, Cycs, Cyp1a1, Cyp1a2, Cyp2a2, Cyp2c11, Cyp2c6, Cyp2e1, Cyp3a18, Cyp3a23-3a1, Cyp51, Dapk1, Depp1, Dot1l, Echs1, Eef2,
Egr1, Ehd2, Eif4a1, Emc3, Enc1, Ephx1, Esam, Etfb, Fabp1, Fabp4, Fetub, Fmc1, Fos, Ftcd, Fth1, Gadd45a, Galnt2, Gamt, Gbe1, Gc, Ghdc, Git2, Glod5, Gpihbp1, Grhpr,
Gsta2, Gstm1, Gsta3, Hacl1, Hao2, Hipk2, Hmga2, Hp, Hrg, HSD3B, Hspb6, Hspb7, Hspb8, Ibsp, Icam2, Ifrd1, Inhbe, Isg20l1, Itgb1bp2, Itih3, Itih4, Ivns1abp, Jun, Kcna2, Kcnt1, Kdelr1,
Klc1, Klf9, Kmt2b, Lama4, Ldhb, Lmcd1, Lmod2, LOC120101643, Lrp1, Luc7l2, Map2k5, Med1, Mgat3, Mgst1, Mmp2, Mrpl42, Mrps35, Mybpc3, Myh9, Napa, Naxe, Ncl-ps1, Ndufa10l1, Ndufa3, Ndufa5,
Nit2, Nme1, Nme2, Nrbp2, Nrep, Pah, Pccb, Pck1, Pde4b, Pde4dip, Pdk4, Pdlim1, Pdlim3, Pecr, Per1, Perp, Pgap6, Pgrmc1, Phlda1, Phldb1, Pitpnb, Pklr, Plcg1, Plg, Pln,
Pmpca, Pon1, Popdc2, Ppp2ca, Prodh1, Psma4, Psmd2, Ptp4a3, Pxmp2, Qki, Rarres2, Rbm39, Resf1, Retreg1, Retsat, RGD1561181, RGD1565157, Rgs5, Rhoa, Rock2, Rpl29, Rpl32, Rpl6, Rps17, Rps20,
Rps3a, Rps6, Samm50, Scaf11, Schip1, Sds, Selenop, Serpina10, Serpina3c, Serpina3m, Serpind1, Sert1, Sertad1, Sesn1, Shmt2, Slc10a1, Slc7a6, Smad5, Son, Sparc, Sparcl1, Spp2, Srsf5, Stat3, Stk10,
Sult1e1, Tacr1, Tbca, Tcea3, Tcp11l2, Tgm2, Tln2, Tmem256, Tnfrsf12a, Tnnt2, Tob2, Tpm1, Tpm4, Trim63, Trim72, Tsc22d1, Tst, Txnip, Ugt2b15, Use1, Vdac2, Vegfa, Vom1r101, Vtn, Wbp2,
Zfand6, Zfp36

Down-regulated or lower (347):
Acadl Acadm Acadvl Acta1 Afg3l2 Agl Auh Ahdc1 Akr1a1 Akr1b1 Akt1 Alas1 Alas2 Alkbh3 Alpk3 Anapc5 Ankmy2 Anp32e Anxa5 Ap2m1 Arf4 Arid2 Arl2bp Arl6ip5 Arl8b
Atp1b1 Atp5f1c Atp5f1d Atp5mc3 Babam2 Bckdhb Bmal1 Bri3 Bsg Btbd1 Bzw2 C1qbp C20h6orf136 C7h8orf82 Ca14 Calm2 Calm3 Casq2 Cavin2 Ccdc141 Ccdc51 Ccdc80 Ccn3 Ccng1 Cd1d1
Cd63 Cd74 Cdc42 Cdkn2c Cdv3l1 Chchd3 Churc1 Ciao2b Cisd1 Ckm Clns1a Clpx Cltc Clu Cnn1 Col4a5 Cops9 Coq10a Cox10 Cox7b Cpt1b Csde1 Ctbp1 Cul3 Cxxc5
Dcn Dctn5 Ddc Ddit4l Dennd5a Dhrs11 Dlat Dlc1 Dnpep Doc2g Dram2 Dsp Dusp7 Dync1i2 Dynll1 Dyrk2 Eef1b2 Efr3a Egln1 Egln3 Ehd4 Eln Emc10 Esd Fbh1
Fbln5 Fgl2 Fh Fhl2 Fitm1 Fkbp1a Fundc1 G0s2 Gabarap Gask1b Gclm Gfm1 Gja1 Gpc1 Gpx3 Grpel1 Gypc Hadh Hadhb Hcfc1r1 Hhatl Hmgn3 Hnrnpk Hnrnpm Hopx
Hprt1 Hrc Hspa8 Hspb3 Hspe1 Id3 Idh3g Igfbp5 Immt Inha Inpp5a Irx4 Itga7 Itm2c Kat2b Kcnk3 Kgd4 Lage3 Lamtor1 Larp4b Ldha Ldhal1 Lman1 LOC100125365 LOC690109
Lrpprc Lsm10 Lsm5 Lsp1 Ltbp4 Lum Lzts2 Macrod1 Maf1 Map1a Map2k1 Mavs Mbd3 Mcee Mdh1 Mdh2 Mfap5 Mfn2 Mgp Miga2 Mlip Mmp14 Mpc1 Mrfap1 Mrpl10
Mrpl16 Mrpl17 Mrpl18 Mrpl41 Mrps12 Mrps23 Mrps25 Mrps30 Mrps31 Mrps7 Mrps9 Mtx2 Mxd4 Myadm Myh11 Myl3 Ndufb10 Ndufb11 Ndufb5 Ndufb7 Ndufs2 Ndufv2 Nedd4 Nedd8 Nek9
Nexn Nfib Nnt Nomo1 Npc2 Nptxr Ntmt1 Nudt4 Obscn Ola1 Pacsin2 Park7 Pcbp1 Pcca Pcolce Pcsk6 Pdia3 Pdp1 Penk Pfdn1 Pgam1 Pgk1 Pgm2 Phb2 Phpt1
Pkig Pla2g5 Plekhf1 Plin3 Plpbp Pmp22 Pnrc1 Pnrc2 Pole4 Polr2f Postn Ppa1 Ppfibp1 Ppp1cb Ppp1r18 Ppp1r3c Prdx2 Prkar2a Psmb7 Ptgfrn Ptpn11 R3hcc1 Rab5if Rack1 Rbbp7
Rbpms Rbpms2 Rere Rexo2 Rhot1 Rmnd5a Rnasek Rnf10 Rnpep Rpl10 Rpl23 Rpl39 Rpp14 Rpsa Rrad Rraga Rtl8a S100a4 Scn7a Scp2 Sdcbp Sdhb Sec11a Selenof Serf2
Sertad2 Sf3b2 Sh3bgr Slc12a7 Slc25a4 Slc38a2 Sln Snrnp27 Snx3 Sod1 Sorbs1 Sorbs2 Sox18 St3gal5 Stard7 Suclg1 Dst Swi5 Tagln Tagln2 Taldo1 Tfam Tgfb3 Thada Tigar
Timm10 Timm13 Timm17a Timm21 Tjp1 Tle5 Tmem147 Tmem14c Tmem38a Tmem41a Tnni3 Tpd52l1 Tpm2 Tppp3 Tprg1l Tpt1 Trappc2 Trappc5 Trim35 Tsc22d4 Tsen34 Tspan12 Tspan3 Ttn Tuba1b
Tubb4b Txn1 Ube2b Ube2j2 Ubl3 Ucp1 Ucp2 Uqcrh Usp14 Usp5 Vdac3 Vim Wdr13 Wdr83os Wls Wsb2 Xirp1 Ybx3 Ywhah Zeb1 Zfp330 Zfp36l1

Gene list: Mexiletine-350 mg/kg in CMC-Rat-Heart-3d
